Gene list: Phenazone
Species: Homo sapiens
Database: Enrichr library LINCS L1000 Chem Pert Consensus Sigs
Set type: genes differentially expressed after treatment with a drug or compound
Resource: https://maayanlab.cloud/sigcom-lincs/#/Download

Up-regulated or higher (247):
CCDC85B, F12, KRT5, PCK1, PARVB, KRT7, CIAO3, INPP4B, PRDX4, USP7, KRT6A, PCOLCE2, CXCL14, LYPLA1, TMEM243, PKP1, TARBP1, HACD3, VPS72, NELL2, NRIP3, SUMO3, FSTL1, RBM34, BHMT2,
ARHGEF6, RND3, KLF2, MCM4, KRT23, CRYBG1, THAP11, ID1, PPM1F, PIP, ORM1, AKR1B1, MEOX1, CRK, DLST, SCD, PRKD3, ZNF512B, NPR3, CD36, CCNA2, PKIA, LTF, FGFR3, AQP3,
ITGA6, IFRD2, ENG, GPX2, GNAI1, MDFIC, EHD3, SERHL2, NOTCH1, SLC47A1, PI3, ARL6IP5, CD34, SPRR3, CBFB, GGH, EMP1, GUCY1A1, DCK, FST, CXCL12, KRT14, LPAR6, LXN, TFDP1,
CP, ICAM2, S100A7, LY6D, FANCI, TNFRSF14, IFNAR1, TSPAN4, TMEM204, KRT6B, RAD51, MRPL12, ASPM, CLCA2, SDC2, NRN1, HLA-DPB1, HMGCS1, SLC6A3, SUB1, ACAT2, EFNB2, STAP2, CD52, EXT1,
RFC5, GRWD1, FAR2, ROBO1, XYLT1, HLF, IRAK1, PSCA, SLC35G2, SERPINB5, MAD2L1, TAF15, MCM5, FBLN5, GPX3, ZEB1, FABP5, NUSAP1, PCLAF, RBM3, TRIM29, DPYD, PXDN, CNN3, INHBB,
DNAJB6, ANXA6, ANGPT1, RPIA, PDE4DIP, FIS1, CD302, PRMT1, CYTL1, TAL1, BEX4, FZD10, CDK2AP1, DLK1, HEBP2, IL13RA2, CASP10, KRT17, SLC25A6, KANK1, FAM216A, PLK2, KLK10, LSM6, PLIN1,
LOX, SDC1, IKBKE, LYPD3, HPGD, IARS2, RTN2, CHMP6, OLFML2A, GNAS, TNFRSF11B, LMO2, MAB21L1, GABRP, PTGER4, HES1, MSH2, CEBPD, NFIB, MRPS12, PDE4B, SPRR1A, CEBPA, PLCXD1, ANPEP,
AZGP1, ADIPOQ, ELK3, BGN, TARDBP, ADRA2A, PDZD2, CDC45, PROM1, TMX1, SPHK1, KRT15, FABP7, PTX3, DLC1, CD59, BTBD3, SRSF5, LMNB1, HEY1, ASPH, DIMT1, ELF5, SPARC, RASA1,
ITGB1BP1, HSD17B2, ZNF22, SLC6A14, MARCKS, GIMAP6, MECOM, HSPA8, KRT13, TSPO, NDN, TRAPPC3, LPL, PFDN4, DEPP1, MGLL, IQGAP2, LAP3, CKLF, TM4SF1, LUM, UBR7, GNG11, MREG, SOD2,
SQLE, SNAI2, KDM5D, LPIN1, FHL1, RBP4, DGKZ, UGT2B28, METTL9, C1QBP, PRKAR2B, CEACAM1, SNX7, SPINK5, ABLIM1, SPINK2, FABP4, POSTN, CALML5, S100A2, RANBP1, RRM2

Down-regulated or lower (245):
MID1IP1, F3, CSRP1, SLC7A5, SECISBP2L, ALDH6A1, HAL, MLPH, COL4A5, CPT1A, LY86, MAP1LC3B, MX1, RAB40B, TPM2, PRTN3, PMP22, MT1F, SFRP4, ENO2, SCGB1D2, MVP, AHCYL1, RAMP1, AMMECR1,
MYO6, GATA6, TOX3, SCGB2A1, APBB2, MT1M, IFIT1, RUBCNL, ZFP36L1, BRD2, BIRC3, SCGB2A2, CFD, CDK2AP2, BLNK, GRB14, DDIT3, TPP1, COL5A2, GFPT2, SLC12A8, DNAJA3, SLC34A2, IRF9, GPR137B,
ADCY1, NR0B1, UBA1, ENPP4, CTSH, FLNA, JARID2, DIRAS3, SHTN1, CLEC5A, HMG20B, EIF2AK1, AZU1, SFTPA2, CNPY3, SERPINI1, CYBA, KMT5B, DDIT4, ABCA8, FLRT3, EPB41L4B, GPRASP1, RETREG1, IFI27,
MT1H, MXI1, GPRC5A, OSR2, SYT1, EPHB2, SELENBP1, APOD, DNAJC12, MAOB, TSPYL2, IPO13, ALDH1A3, SESN1, GDF15, PXN, TFF3, MYRF, GRIA2, SERPINA1, TXNL4B, CDH1, CTH, SERPINA5, RBP1,
BTG2, OLFML3, ZNF331, HOXB6, SFTPC, DYNC1LI2, KIF5B, FA2H, TSPAN8, IFITM1, DEPTOR, IFI44L, SKAP2, SERINC5, DNAJB4, IL6, SFTPB, IL7R, TM9SF3, MT1HL1, SCNN1A, RAB20, MT1X, TKTL1, GGCT,
LEFTY1, STK26, SLC30A1, NAV2, VEGFA, LHPP, CTBP2, EPCAM, PSMF1, HOMER2, SHC1, CYP39A1, EPHX1, MYOF, ST18, E2F2, EZR, SMTN, RNH1, METRN, CCR7, LGSN, HEPH, SETD5, ELANE,
LYN, GULP1, WT1, SGMS1, MT1E, LEF1, ARID1A, RCAN1, DTX4, MT2A, RNASET2, IFI6, SCG5, HOXB7, BEX1, IGFBP2, SRGN, BAG2, MATN2, GADD45B, VAT1, BTG1, TPD52L1, SOAT1, MTUS1,
NDRG1, PLAAT3, SH3BGRL, AGR2, EGR1, LLGL2, PRAME, SAT1, ODC1, SLC38A1, HERPUD1, ANKS1A, MT1G, SLC19A2, AOC1, SLC3A1, SERPINA3, HBB, TGIF1, TUBB2A, HMOX1, IRF7, PLP1, ISG15, RAB8B,
HSPA6, DEGS1, THSD7A, NFATC3, CXCL2, PTCH1, ACOT13, OGA, SERPINB9, TAX1BP1, TCEAL2, UCHL1, NVL, MTA1, CDKN1A, RBM47, PTGS2, RNASE2, NKX2-1, TPSB2, GPR183, CYCS, HCFC1R1, SCGB1A1, STIMATE,
COL11A1, SYBU, TPSAB1, FOXO4, ALOX5AP, SCUBE2, SLC26A2, BPHL, CEACAM6, SLC39A8, NT5E, HSPB8, ABHD4, PTGDS, BCHE, SLC1A1, PKIG, BANK1, MX2, OGN
